Organism: Homo sapiens
Source: CM4AI KOLF21J CRISPRi Gene Perturbation Atlas, Harmonizome

Up-regulated genes (84):
WNT9B, ABCC1, OSCAR, ETNK1, SIRT4, CCNL1, CDC42SE2, GRIK5, AIMP2, CTC1, SLC12A5, SLIT1, NANOGP8, SLC75A1, NKAP, TFCP2L1, TBC1D23, NRIP2, ADAMTS2, ZFP36, FAT4, MICALL1, MON1A, ZNF213, FANCD2OS,
QTMAN, RTL4, IGSF9, EFNA3, DNA2, AK4, NANOS1, HIGD1B, MGME1, AGAP9, TFF3, JPH2, CHGB, THOP1, PNPLA7, ZNF764, RIMKLA, GLYATL1, SLC9D1, CNNM1, CD2AP, TMEM59L, SPIN2A, SELENOF, TUSC3,
SYNM, ZNF501, KICS2, ZNF688, GDPD2, DOK1, PCCA, PLCG2, ZNF707, PVALB, STARD5, DUSP18, ZNF419, SASS6, RBM4, EEF1AKMT3, CCDC81, RECK, DDX23, SLC1A6, ELFN2, SLC2A5, USP6NL, EIF3H, SLC16A7,
U2AF1L4, NFATC2, TOP2B, CACNG5, TRIB3, NBPF15, TTC13, PPME1, PHF20L1

Silenced gene: YJU2
